Organism: Homo sapiens
Source: Enrichr library LINCS L1000 Chem Pert
Set type: genes differentially expressed after treatment with a drug or compound
Resource: https://clue.io/

Up-regulated or higher (61):
- AAGAB (alpha and gamma adaptin binding protein)
- ABI2 (abl interactor 2)
- ARAP2 (ArfGAP with RhoGAP domain, ankyrin repeat and PH domain 2)
- ARHGAP28 (Rho GTPase activating protein 28)
- CA12 (carbonic anhydrase 12)
- CACYBP (calcyclin binding protein)
- CBFA2T2 (CBFA2/RUNX1 partner transcriptional co-repressor 2)
- CBLL1 (Cbl proto-oncogene like 1)
- CDH3 (cadherin 3)
- CHD3 (chromodomain helicase DNA binding protein 3)
- CHRDL1 (chordin like 1)
- CHRND (cholinergic receptor nicotinic delta subunit)
- CIZ1 (CDKN1A interacting zinc finger protein 1)
- CLCN7 (Cl-/H+ antiporter 7)
- CLCNKB (chloride voltage-gated channel Kb)
- CLPX (caseinolytic mitochondrial matrix peptidase chaperone subunit X)
- CLTA (clathrin light chain A)
- COL1A1 (collagen type I alpha 1 chain)
- COPS8 (COP9 signalosome subunit 8)
- CPD (carboxypeptidase D)
- CR2 (complement C3d receptor 2)
- CRBN (cereblon)
- CYP1A2 (cytochrome P450 family 1 subfamily A member 2)
- DLGAP1 (DLG associated protein 1)
- DLGAP4 (DLG associated protein 4)
- DNMT3L (DNA methyltransferase 3 like)
- DST (dystonin)
- DTL (denticleless E3 ubiquitin protein ligase adapter)
- EDA (ectodysplasin A)
- EI24 (EI24 autophagy associated transmembrane protein)
- EP400 (E1A binding protein p400)
- EPHA3 (EPH receptor A3)
- FAM53C (family with sequence similarity 53 member C)
- FBXO11 (F-box protein 11)
- GHR (growth hormone receptor)
- GNB5 (G protein subunit beta 5)
- GNG5 (G protein subunit gamma 5)
- GPR12 (G protein-coupled receptor 12)
- INF2 (inverted formin 2)
- INO80B (INO80 complex subunit B)
- INVS (inversin)
- KAZALD1 (Kazal type serine peptidase inhibitor domain 1)
- KBTBD11 (kelch repeat and BTB domain containing 11)
- LMO4 (LIM domain only 4)
- LOX (lysyl oxidase)
- MISP (mitotic spindle positioning)
- NAXD (NAD(P)HX dehydratase)
- NOTCH1 (notch receptor 1)
- NR0B1 (nuclear receptor subfamily 0 group B member 1)
- NR0B2 (nuclear receptor subfamily 0 group B member 2)
- PLCE1 (phospholipase C epsilon 1)
- PLS1 (plastin 1)
- PMAIP1 (phorbol-12-myristate-13-acetate-induced protein 1)
- PMM2 (phosphomannomutase 2)
- POLD4 (DNA polymerase delta 4, accessory subunit)
- PROS1 (protein S)
- PTK2B (protein tyrosine kinase 2 beta)
- SCCPDH (saccharopine dehydrogenase (putative))
- TAPBPL (TAP binding protein like)
- TRIM13 (tripartite motif containing 13)
- ZNHIT3 (zinc finger HIT-type containing 3)

Down-regulated or lower (70):
IKBKE FAM215A BCL6 FOLH1 DUSP3 PIGB ALOX12 FRAT2 CETP CDKL5 GTPBP4 HTR3A GAS7 GABRG2 ANKHD1 ABHD5 CACNA1I SACK1E ATP5MJ NOLC1 FXYD3 CHRNA4 GUCY1A2 KIF14 ZC2HC1C
PTPRC AMD1 STAT5B RETREG2 FGF18 AKT1 TRAM2 BAD FERMT2 JMJD6 CES3 EED AKR1C1 CNIH1 IPO13 GFI1B ASB1 CD47 ADGRA2 CDKN2D ATP8B4 ASNS COA1 AMH TGFBR2
ACTB ADGRE3 TIMM17B H2BC5 GMIP DLEC1 ALAD DEGS1 CNOT4 GPX7 CD86 ADAM5 FRAT1 APOA1 GOLGA7 IL1B CDC16 ARL1 DCAKD BCLAF1

Set: CPC006 HCC515 24H-dl-pdmp-64.0
